Set: GSE186767 1 V 0 CRIZOTINIB HUMAN
Species: Homo sapiens
Database: Enrichr library RummaGEO DrugPerturbations 2025
Study: GSE186767
Set type: genes differentially expressed after treatment with a drug or compound
Resource: https://rummageo.com/

Up-regulated or higher (325):
SLC38A1, KCNH2, SLC30A3, TREML4, COL6A1, LAMC2, COL6A2, AHNAK2, PSMA6, SAMD5, NECTIN1, AXL, CDH2, RAB6B, KIFAP3, ACO1, WLS, ADA, UPK3B, GEMIN2, CD47, S100A8, CTSB, KRT6A, SLC22A31,
IFIT3, ATG9B, OAS3, TGM2, ZNF304, ID1, WDR54, CDC27, TRIM9, JAG1, TMT1B, ACLY, MARK1, SHISAL1, GLRX3, IVNS1ABP, GNA15, ABTB3, SH3KBP1, ADTRP, CYP4F11, FSTL1, SH3TC2, DUSP13A, CEACAM1,
ADAM17, CDH15, TMEM141, TMEM64, AARS1, SERPINB5, OAS1, IRF9, OLR1, ATP2B4, PDGFC, PLEK2, UBQLN2, SLC1A3, ZC3H12A, GREP1, SHROOM1, TNS4, BASP1, CDK11B, TRIM31, PAPPA, RAPGEFL1, SIRPA, FDXR,
TCN2, LAMA4, FCHO1, DHRS2, PLCD3, IFI27, PTPRQ, ACSF2, IFI6, ICAM1, PIP5K1B, S100A9, LDHB, SERINC2, GDAP1, KIAA0319, NGEF, PPP4R1, SNAPC1, SLC15A3, GJB4, LIF, PLCH1, SPATA20, ZNF211,
ANXA6, SERPINE2, CTSV, OASL, CLCN4, GART, ETNK2, NR1H3, TPX2, ACP7, CSTB, SERPINB7, GJA5, TGFBI, GET1, METTL27, ATP6V1B1, NPBWR1, C21orf91, ACTN1, LARGE1, RADX, IFI35, GRB7, KLK10,
MCC, STON2, SLCO2B1, CD55, KRT13, CGNL1, GM2A, MAGEA1, MAP4K4, CPM, KLHDC7A, ICAM5, BTG3, MAP1B, CCDC9B, RPRD1B, LOX, FXYD3, RTRAF, COL1A1, MMAB, MTSS1, WNT7A, RRP1B, STEAP1,
EXT2, MED20, HROB, ATP10D, GADD45A, WNT10A, GPNMB, EDEM1, MYH15, MSN, GNAO1, NKD2, SH3RF2, TRPA1, COASY, HKDC1, MAPK8IP1, BARX2, ADAM19, CDKN3, SNX29, COX15, LARGE2, FITM2, UBE2L6,
IRF2, ALDH1L1, CYRIA, STYK1, DGKA, SNPH, TMEM265, ZNF772, SLITRK5, CA9, TRMT1L, KIAA1217, ADGRB2, SLC37A1, TMEM35B, ZNF560, LMOD1, LPL, RFX2, GTF2H4, MAGED1, ZNF585B, ISG15, DHX58, TRIML2,
ITGA5, SLC37A2, TNFAIP3, OAS2, MYEOV, EMP1, FLVCR2, SFXN3, LAMP3, MAPK11, ZNF274, CLDN8, AGFG1, ZNF107, CSTA, ADAMTS12, EHD3, CXXC1, C3, CD82, SCRN2, ZNF527, DYRK3, NEIL3, RWDD2B,
SCCPDH, NFKB2, EIF2S1, PTK2B, AOC1, ACSS2, LIPH, SQLE, ECI2, CYP4F3, ZC4H2, RRAS, DYSF, BCL11B, GPSM1, ZNF548, SLC22A3, SLC20A1, ZNF329, ITGA3, DHRS11, CES1, SDC4, LAMB3, MXRA8,
RHOF, PROCR, BHLHE40, ZBED2, BMP4, NBDY, ARL17B, CALB2, VEGFC, MLLT11, PCYOX1L, PYGL, CMIP, SAA2-SAA4, NES, SUMF2, GFPT2, SUSD4, IFITM1, MMACHC, APCDD1L, NCCRP1, NGF, CD68, CD44,
SHC1, UCP2, ALDOC, CTSL, GREB1, IFT57, NLRP10, MTHFD1, CPOX, SIRPB2, BLMH, LMTK1, MAPRE2, CFAP45, PLEKHG5, APLP1, DHRS9, ACBD4, FOXE1, CTNNB1, MELTF, MICB, RHBG, CDPF1, ZNF320,
CNIH3, TMEM40, CLMP, NPEPPS, FBXO2, EGF, ADAMTSL4, TTC9, VAT1, CLCA2, ENO2, XDH, KRT16, SOD3, UNC5A, LAMC1, PKN1, CCDC80, FGFR4, IRF6, ACSL5, MX1, NOVA1, NCAM1, CASTOR1

Down-regulated or lower (523):
OGT, LFNG, FAF1, ARFGEF3, GPD1L, HCAR1, FOXO4, PSEN2, TES, TMTC4, TTLL7, FAIM, FZD4, ABRACL, VAV3, EPB41L2, TXNDC12, PER3, RPS6KA2, POMT2, AXIN2, CUEDC1, ZP3, VMA21, ODF2,
STRIP1, IDS, GDE1, BRD7, PELI2, RYK, UBP1, H3-3B, HDAC7, RUNX2, PLA2G2F, EGLN1, SH3PXD2A, ZWINT, NPNT, MXD1, PMPCB, CBX7, LTBP3, FBP1, YIPF6, KIFBP, PPP2R5A, SNX12, MEIS2,
SMIM14, SUN2, TMEM106C, YIPF5, PTBP2, ANXA11, NEURL1B, ARMC10, CYP27C1, BCKDHB, NFIA, APOOL, ZCCHC24, RBM3, ACD, IP6K2, DDX17, LAMTOR5, SGCE, SGMS1, EIF2AK1, TSPYL1, DKK1, MEST, ZSWIM8,
BCAT1, RTN4, ARGLU1, MCM7, PER2, SLC37A3, ZKSCAN1, LIMCH1, COL12A1, MTPN, BAZ1B, TMEM248, COG5, TAF9B, SYDE2, PHTF1, MARCKS, ZNF697, MARK3, IKBKG, ABCD3, AGA, IMPDH1, MAGT1, PATJ,
SINHCAF, LPCAT1, MCF2L, GUSB, TCEAL4, CCDC136, MED17, MT1X, PRSS23, PTGIS, PSCA, GSTK1, TAF1, PTPRK, SCN1B, TNNC1, SLC46A3, MKNK1, IGBP1, CRYBG1, CRCP, XPR1, PALM3, EIF4B, ALG6,
PARS2, VANGL2, IKBKB, AP1S1, PRSS27, ARF5, MIGA2, PRKCA, COL26A1, RAB6A, PFN2, TMEM18, ING5, SRI, DHCR24, NRAS, SCMH1, VAMP2, PJA1, CALU, SLC66A3, SLFN13, GPX3, TMEM140, PHF2,
GTF2I, NCOA4, CDC42BPB, PARG, AKR1C2, KIF13B, ERMAP, MORF4L2, NUP155, GOLM1, ZNF431, TSPAN6, PPP1R13B, OSR2, LRCH4, CDH5, GPRC5B, EXOC3, TRIM24, KLHL27, USP24, RBM5, UGT1A6, GOLPH3, DAZAP2,
WDR20, DHRS4L2, DENND11, DHFR, NUDT4, ACVR1B, PABIR2, EIF4EBP2, ANK3, IDH1, MAGEA6, COL4A2, SYT12, PCSK9, KCNJ12, ERBB3, ZNF655, INTS6, PGK1, POMGNT1, ABHD2, ZNF76, ZFP36L2, PACSIN1, NSUN4,
SYPL1, LMO7, ABCD4, DDAH1, CRTC1, HMGB2, SYAP1, SYNGR1, COA7, KTI12, RNF11, KAT6B, DR1, ERMP1, MPP3, SLC44A3, OBSL1, UBE2H, PHKA1, HIBADH, RABGEF1, EFCAB14, RTL8C, EFS, PPP3CB,
DUSP4, TRAPPC9, SAP30, MROH1, HSD17B11, AGR2, MEGF6, HSD3B1, WASHC2C, MCL1, RARRES1, TMEM120B, TMEM59, ANKRD10, ZNF414, USP20, HNRNPA1, ZMYM3, SETD7, UBAC2, TSPYL5, JAK1, PRKACB, RCOR1, WASHC2A,
SLC25A40, FGFR3, INHA, ZNF664, GPR143, NUAK1, CAPRIN1, SSBP3, PRPF38A, BAG5, MYB, BPIFB1, SFTPA2, SPATA13, HTATSF1, PAPSS2, L3MBTL2, SMARCA2, TTC6, CDK6, ATP11A, NISCH, CBX2, ANAPC16, SEC22B,
IFT25, TTC39A, TENT5C, ECHDC2, BHLHE41, FARP1, PLA2G6, TNFRSF11A, ADO, CASK, IL13RA1, RGS7, POLR3A, RSBN1L, SLC1A6, CCDC71L, FIBCD1, EDARADD, TAFAZZIN, PPP2R5C, HNRNPH2, JADE3, EIF2S3, DELE1, MANBA,
IL18BP, STEAP4, TRAPPC14, RABGGTB, MMGT1, FUBP1, TMC4, EYA4, C1QTNF1, PDK3, UGDH, ABCC3, KDELR3, TBC1D9, MCM9, LRIG1, SREBF1, CLCC1, EPHB4, KLHL42, TPD52, AHCYL1, TP53BP2, NRBF2, TM9SF2,
FRMD6, DEPP1, PIK3R3, CRACR2B, BORCS7, STOX1, PILRB, GPRASP2, PLPP6, ZNF367, SLC25A15, SGPL1, CROT, SLC12A9, USP40, NHS, CZIB, RBBP7, UBE2D1, IPO5, CAMK2G, NT5E, AMPD2, EPHB6, FMO5,
WDFY3, IRS2, SNTB2, OSBPL9, CERS4, SERTAD4, ABCC4, GPRIN2, BMERB1, ATP7A, CALCR, SCPEP1, TPT1, PTPN4, ZKSCAN7, KIF4A, SELENOF, SH3BGRL2, SYNJ2, ARHGAP26, FSTL4, TFPI2, STIL, TSC22D1, CDR2,
ATP2A3, PHF11, SFT2D1, HMGB1, GPBP1L1, ARHGEF12, TRPV6, RTCA, TRIQK, FAM149B1, CCDC6, ALDH5A1, RBMX, XPO4, TMEM243, DNAJB12, PRKAR2B, CCNG2, LRRC41, ZSWIM5, SFI1, MED13L, CCDC93, MXD4, PRPF38B,
HIVEP2, KDM1A, PBX1, SGSM3, COL18A1, CCZ1B, PRDX3, GRTP1, ALDH6A1, SKAP2, ITM2B, SLC9D1, SOWAHC, VKORC1L1, DPY19L1, CHRDL2, HMGB3, CLU, TMEM87B, CDC16, BET1, MT2A, FA2H, RTL8B, TNPO3,
VDAC2, BCL6, RPL5, SUDS3, MAN2A2, ASS1, PIN4, MUC5B, TACC1, MCIDAS, ARHGAP4, GIGYF1, LAMP2, LRP12, OBI1, PHGDH, PLXNA3, HOXA3, PLEKHA7, THSD4, PGRMC1, SLC9A8, SPDEF, GALNT12, LAMB1,
KRTAP11-1, SNX9, GABRE, ZBTB7C, SERBP1, PNRC1, SLC12A2, TLE2, ANKRD9, PARP4, KLHDC10, LATS2, PGRMC2, MPZ, GLCCI1, ELOF1, CDYL2, MAGEA3, EFR3B, NRDC, PODXL, MSI2, B4GALNT3, SH3GLB2, SOX4,
MECP2, STRA6, BTF3L4, CDKN2B, DRAM2, QKI, PLXNB1, DIO2, VEGFA, TNXB, IGFBP5, SPTLC2, RPS4X, EIF4G2, COL4A6, CUL4A, MOV10, SNED1, PTP4A2, TNIK, TSC2, NONO, DBR1, SLC2A3, LRP8,
ARPIN-AP3S2, NDC1, DDX5, CYB561D1, MKRN1, FNBP1, MAP3K1, ASB1, PUS7, GLUL, CPT2, LAPTM4A, TMEM132A, SSR4, COG2, RRAD, PEG10, ADCK2, CYP20A1, PDXDC1, PLXNB3, MYPN, PTOV1
